Organism: Mus musculus
Source: Enrichr library RNAseq Automatic GEO Signatures Mouse
Set type: genes differentially expressed between conditions of a GEO RNA-seq study

Up-regulated or higher (250):
Pak1, Plch1, Ptgr1, Snap47, Aqp8, Cks1b, Syne4, Cd151, Tmem237, Gng10, Arfgap3, Casp12, Ddias, Cadm1, Kif3a, Mybl1, Rragd, Pafah1b3, Cdk4, Hbegf, Hltf, Arhgap44, Bbx, Smyd2, Ank2,
Ttc22, Rbmx, Magohb, Serpinf2, Zfp41, Tead4, Tmem98, Lims1, Msantd3, Agfg1, Rpap3, Epb41l4a, Haus3, Eps8l3, Apom, Hsf2bp, Stambpl1, Rnf181, Tax1bp3, Mgp, Cttn, Pea15a, Tceal9, Stxbp6, Peg3,
Fkbp11, Spp1, Sstr2, Scd2, Tcf24, Ptpre, Osgin2, Serpinb6b, Slc25a4, Igsf8, Taf7, Ezr, Itpripl2, Cav1, Gls, Timd2, Vsig10, Bhlhb9, P2ry12, Micu2, Tmem43, Sdsl, Adarb1, Cfhr2, Myo5c,
Bex1, Ajuba, Fam43a, Fam114a1, Trim47, Dnm3, Anapc4, Klhl13, Tmem184c, Ankrd1, Chmp7, Ift122, Spc25, Apoc2, Tceal8, Il10rb, Fabp5, Amot, Prrg4, Sptan1, Pkhd1, Tpmt, Svil, Cpq, Dapp1,
Pter, F11r, Gpr34, Amn, Ccn1, Rp1, Gtpbp4, Fgfr2, Ankrd6, Akr1d1, Cdc20, Lif, Tuft1, Tstd1, Msh6, Tiam2, Prps1, Apela, Bmp4, Msh2, Tmsb4x, Bex4, Cyb561, Nabp1, Spon2,
Zbed4, Gpc3, Gss, Ca13, Enpp5, Aldh1b1, Cav2, Zbtb9, Tmem86a, Enpp2, Igdcc4, Spink1, Cavin2, Gstm5, Pard6b, Ncoa7, Elapor1, Slc22a7, F3, Misp, Steap2, Hat1, Mfge8, Ddr1, Tgfb2,
Pms1, Lin9, Cdca3, Nudt19, Gm5093, Arsg, Alb, Ctr9, Prph, H2-Ab1, Hsd11b1, Nme7, Fam3c, Spats2, Ctnnbip1, Icam1, Snx7, Spire2, Pyroxd1, Hexb, Ctps2, Ctps1, Trip6, Glt8d1, Src,
Irf6, Fgd3, Prmt2, B4galt5, Pop1, Ift88, C1ql3, Pygb, Crym, Tm4sf4, Kynu, Srsf7, Abcc5, Pycr2, Cadm4, Ikbip, Gas2, Sox4, Itga6, Ca5b, Map9, Gsn, Pak6, Ldlrad3, Mr1,
Ccdc18, Socs6, Serpina1b, Anxa5, Afm, Bicc1, Tagln2, Pepd, Ckap2, Gm8893, Wfdc2, Pold3, Slc35f5, Myef2, Syt17, Sccpdh, Klc3, Arhgap10, Tnfrsf12a, Sult1a1, Neu1, Tbc1d4, Krt18, Bex3, Igf2,
Ywhah, Serpina1c, Olfm3, Parp12, Sack1f, Uck2, Slc25a24, Ttc16, 1810010H24Rik, Usf1, Ivns1abp, Nsmce1, Gpr155, C9, Cyp2a12, Mettl21a, R3hcc1, Il7, Golm1, Gldc, Pdgfb, Rida, Hsd17b13, Tceal5, Pask

Down-regulated or lower (250):
Nrn1, Epb41, Pbx1, Acacb, Nfia, Gabrb3, Rhbdd2, Adgrg2, Wdr91, Ttc39b, Irag1, Znrf3, Aqp9, Tmem170b, Cdc40, Ablim3, Avpr1a, Slco1a1, Pdxk, Pkp1, Dnajc16, Diaph2, Lipg, Slc25a21, Pde4b,
Slc25a22, Mterf3, Klhl21, Iqgap2, Usf3, Fbxo42, Herc1, Or5m3b, Dennd5b, Ca5a, Ube2e2, Mtus1, Atosa, Srsf4, Rnf43, Slc1a2, Foxo1, Idh3a, Aldh4a1, Agmat, Npr2, Tbcel, Axin2, Por, Rdh1,
Slc17a4, Ang, Pfkfb1, Sipa1l2, Inf2, Slco1b2, Cln8, Egln3, Cyp1a2, Inhbc, Nat8f2, Nkd1, Nadk, Rnase4, Ubr4, Pdp2, Pdzrn3, Mtss1, F5, Cacna1c, Dhcr24, Wipf3, E2f8, Map3k13, Hsd3b7,
Phlda1, Sp5, Pum1, Lgr5, Slc16a10, Saa4, Trak1, Ctif, Peds1, Ldhd, Ptdss1, Irs2, Gm16223, Sec14l4, Teddm1b, Cib2, Slc1a5, Zfp703, Rad51, Slco2b1, Plpp3, Lrp5, Dock4, F2rl2, 4921513D11RIK,
Daam2, Zmynd8, Gulo, Rxra, Agtr1a, Aars1, Cyp2c67, Gm15916, Hip1r, Wdtc1, Kif26b, Cxcl11, Ccdc62, Bltp3a, Fhad1, Nr6a1, Vps13d, Ttc38, Tcf7, Jmy, Csrp3, Ppp1r3c, D630039A03Rik, Hs3st3b1, Diaph1,
Tango2, Lhpp, Gfra1, Cyp2c38, Zan, Srrm1, Usp6nl, Dock6, Rnpep, Smad5, Pdk4, Esrrg, Oat, Cln6, Zfand4, A930009A15Rik, Nptx1, Mlycd, Tox, Ccl25, Rere, Rdh9, GM20699, Atp11c, Tle1,
Fbxl21, Cep85l, Pax9, Ttc7b, Adcy9, Nt5e, BC024139, C1rl, 4930523C07Rik, Tbx3, Gm17936, Mest, Prlr, Tuba8, Lect2, Efhd2, Arl15, Gpx5, Rmdn2, Adgrl2, Palmd, Kif1b, Slc7a5, Lrp1, Rgp1,
Slc17a3, Hibadh, Saa3, Tgfbr3, Gm28040, Or5m9, Saa1, Cobll1, Amigo1, Slc25a42, Cyp2e1, Notum, Exph5, Fmo1, Rnasel, Rxrg, Cldn2, Gstt3, Slc19a2, Aldh2, Slc25a15, Gba2, Plin4, Pcp4l1, Mpzl2,
Cpox, Cyp4a32, Bcl2l1, Dap, Slc22a23, C2cd2, Bckdhb, Slc17a1, Sptb, Ackr4, Gne, AU022252, Tesk2, Enpp1, Il22ra1, Syce2, Cpeb2, Nsd3, Epas1, Nrdc, Baiap2l1, Prodh, Nxpe2, Syt1, Tmem245,
Slc22a1, Glul, Fam89a, Gda, Ahr, Or10g9b, Slc29a1, Acaa1a, Fyco1, Ranbp10, GM9864, Glns-ps1, Arhgef37, Fign, Sgms1, Ccdc157, Teddm2, Abhd15, AI464131, Hyal1, Zbtb16, Rhbg, Aspscr1, Arhgef19, Tat

Gene list: Yap Genetically Engineered Hepatocellular GSE65665 1
Study: GSE65665
